Organism: Homo sapiens
Source: Enrichr library LINCS L1000 Chem Pert Consensus Sigs
Set type: genes differentially expressed after treatment with a drug or compound
Resource: https://maayanlab.cloud/sigcom-lincs/#/Download

Up-regulated or higher (248):
GTF2I, COL5A1, ASRGL1, MMP19, LRRC15, GOLM1, NGRN, APOD, CD36, ELK3, IKZF1, BTG2, HMGB3, IL15, CEP57, OLFML2B, CASP1, RECK, TFF3, RABGAP1L, NBPF10, ABCC4, PPOX, SEMA5A, COL11A1,
SFRP4, SCGB2A2, HOXB6, EIF5A, SCEL, ARHGAP29, MSMO1, CCN2, MYH10, TMPRSS3, CHL1, SEMA3C, PLXNB1, PIP, RASSF2, LRRC17, RARRES2, NUAK1, BICC1, KRT7, THY1, SPAG1, TCF4, AGTR1, FAM174B,
ACLY, MIS18BP1, ALCAM, DPYSL3, PLAU, PPBP, NAV3, TSPAN8, SFRP1, FNBP1L, PTPRD, ACSBG1, HMGCS1, OSR2, TXNDC9, TWIST1, TXNIP, HELLS, STARD7, THBS1, RPS4Y1, CSGALNACT1, TJP2, DHCR24, PAK1,
HEPH, PAEP, APBB2, SMYD3, CFD, E2F2, PLXNC1, LBH, RAMP1, NFIB, PTGER3, MARCKS, VPS28, CD9, SULF1, HSPA2, MNAT1, SLC12A2, ROBO1, MT1E, MICAL2, COL5A2, PTGIS, COMP, ZFPM2,
MME, SMAD2, NOX4, ZBBX, IFRD2, TYRP1, CILP, NR4A2, CDH11, APOLD1, C1QTNF3, ANOS1, UCP2, HOPX, LRRN3, TNNT1, NEBL, ERBB4, KLHL9, MMP11, FOXN3, FADS1, ACTA2, AFF1, S100A2,
KCTD12, SEMA3A, LAMC2, CDC45, FA2H, HMG20B, MSMB, CTSK, THBS4, NT5E, LEFTY1, TNS3, SPON2, CYCS, SERPINF1, INHBA, ZNF117, PIK3C2B, SQLE, SCD, TSPAN5, LAT2, NVL, CST6, TMEM231,
ZBED2, PUF60, ABHD2, TPPP3, MYB, ASXL2, CTSV, IMPDH2, COL4A5, FBN1, AAMDC, CDK14, FDPS, DAPK1, NTS, SPIN1, GAS1, TOX3, NLRP2, CX3CR1, SLC16A5, NUSAP1, SLC15A2, LXN, PLPPR1,
FABP4, NMI, IGF1R, CRISPLD2, BASP1, FDFT1, SCGB1D2, COQ8A, SRPX2, NR4A1, PDGFRL, TLE1, LMCD1, PBX3, ESRP1, TKTL1, MT1X, DHCR7, SCUBE2, PPP3CA, EPYC, ISLR, SLC25A14, IRS2, NPIPB3,
WT1, STEAP1, FAM107A, AEBP1, PF4, GAS6, CNTN1, COLEC12, SPOCK1, RIN2, S100A8, GNG11, ZNF586, CALB1, SNAP25, SCNN1A, DACT1, SPARC, COL10A1, FAP, LYPLA1, DPEP1, GNAI1, LRIG1, CLGN,
CDC20, PTPRN2, OLFML3, CST1, FAM111A, TPM2, CDKN1B, VCAN, COX6C, EGR3, F13A1, FOXJ1, ZNF124, SPON1, UPK1B, MAGED1, INSL4, CACNA1D, WNT2, CENPU, CCND2, BHLHE41, C2CD5

Down-regulated or lower (244):
LRIF1 TBCB KCNMB1 SPINK2 ZGPAT PI3 GABRP KRT14 PHLDA2 CLDN4 VNN1 SOX9 PPP1R15A CKB XPOT TNFRSF12A HLA-F OLFM4 AKR1B10 LAPTM4B SH3BGRL3 COXFA4L2 PCP4 TES ABCC1
CASP8 IVNS1ABP HILPDA SERPING1 PTGS2 SOX10 CHMP4A APOA1 BHMT2 MSX1 HDDC2 CEACAM7 ADGRG6 MET HLA-C HAMP RETREG1 SLC3A1 NDRG2 DNAJB9 CEBPG CSRP1 KRT13 PITX1 CES2
PDZK1IP1 MAOB GLS CST3 SLC47A1 CRLF1 NID1 SLC6A14 SLPI CD48 LONP1 C4BPB SYPL1 ORM1 LY6E IFITM3 LUM NDRG1 NMU ZBTB35 EHBP1 SCML1 DNAJB1 TOP1 APOA2
KCTD9 AHSG PLAC8 PHLDA1 HSPB8 IGFBP6 PNPLA6 BMP4 PPARD TSPAN7 CHAC1 KAZN PLCB1 HNRNPH1 BST2 SDC2 HACD1 AGT TPD52L1 SAA4 DDX60 ELF5 PMP22 AKR1C3 TCTA
ZDHHC4 HLF UGT2B28 FXYD1 STK39 CHPT1 INHBE CX3CL1 MCOLN1 ARMCX3 HSPA5 VEGFA LYZ ENO2 HAPLN1 GNAS COLGALT2 DNASE1L3 P3H2 LTBP4 APOC3 ACTC1 TAF11 DUOX2 ANK3
ELP1 LCN2 CXCL10 LILRA4 CD74 CHI3L1 SERPINA7 OSBPL10 MYBL1 LPCAT1 CPM POLR2I GPX3 PSME4 SYT11 ASNS SLC6A8 WFDC1 UBB CYP1A2 KRT16 IFI44L PROM1 TMEM158 MAGEA3
CNPY3 IFITM1 CITED2 SEL1L3 HERC6 POU2AF1 PERP ABCC10 ADAMTS1 CD69 CLEC3B STAC SCAND1 PCSK6 IGFBP2 VDAC1 SCRG1 CAPNS1 CREB3L2 SERPINA1 LMO4 TMEM147 RBP4 ID1 HK2
PFKP NHERF1 GPI COBLL1 APOBEC3G SERPINB5 PCBP4 RRS1 CD58 FLNA MAGEA6 FOXD1 MALL GCNT3 DDIT4 ZDHHC6 FSD1 JUND IFI44 NRN1 GSTA1 WFDC2 RASGRP1 CXCL13 CRYAB
DKK1 ADM RIMS3 ATP6V0E2 STC2 C4BPA PPP1R3C SLCO4A1 IFRD1 HERPUD1 ODC1 CASP10 APOB RAD23B ARG2 KRT19 SLC7A5 PLEKHM1 PMM2 HMOX1 JCHAIN IL13RA2 SERPINB1 HIRA CCL20
GZMM SORBS2 KRT17 PDIA3 EEIG1 CCNB1IP1 NELL2 DCUN1D4 HLA-B CAMK2N1 COL9A3 PLA2G2A PPL NES BRD4 ARPP19 TGFA SERPINE2 FGG

Gene set: Ecopipam
